Acyclovir-330 mg/kg in Saline-Rat-Liver-3d
Rattus norvegicus, Enrichr library DrugMatrix

Set type: genes differentially expressed in rat or human cells and tissues after a compound
Resource: https://ntp.niehs.nih.gov/drugmatrix/

Up-regulated or higher (301):
Abca8a, Abcb11, Abcb6, Abhd14b, Acaa2, Acad8, Acadm, Acox2, Acsl4, Adi1, Adprs, Agl, Agxt2, Ahcy, Akr1c3, Akr7a3, Alb, Ammecr1l, Apcs, Apoa1, Apoa2, Apoa5, Apoc1, Apoe, Arl1,
Tat, Atg101, Atp5mc3, Atp5pb, Atp6ap2, Atp6v1c1, Azgp1, Baat, Babam2, Bola1, Bri3, Bzw1, C13h1orf115, C18h18orf32, C1qa, C1qbp, C5h1orf50, C9, Cavin3, Ccs, Cd14, Cd302, Cd63, Cdc42, Cdo1,
Cela1, Cert1, Cib2, Cideb, Cisd1, Clk4, Cmbl, Cnpy3, Coa5, Col18a1, Cops4, Cops9, Copz2, Cox14, Cox19, Cox5a, Cpb2, Cpt1a, Csad, Cstb, Cul3, Cxxc5, Cyp2c11, Cyp2c22, Cyp3a18,
Dctpp1, Degs1, Depp1, Dhrs1, Dram2, Dsp, Eci3, Egfr, Eif2s1, Eif3g, Eif4ebp1, Enpp2, Ephx1, Erp29, Etf1, F5, Fabp7, Fads1, Fam98a, Farsb, Fbxw11, Fcna, Fmo1, Fmo5, Ftcd,
G0s2, G6pc1, Gadd45gip1, Gamt, Gars1, Gc, Gjb1, Glyatl2, Gnmt, Gpat4, Grhpr, Grpel1, Gsr, Gsta2, Hacl1, Hadh, Hadhb, Hao2, Higd2a, Hsd17b2, HSD3B, Hsd3b7, Hspa8, Iah1, Iars1,
Immt, Inmt, Itih3, Itpa, Jade1, Jagn1, Jtb, Kansl1l, Kansl2, Kat2b, Kgd4, Kynu, Lage3, Lamp1, Lamtor2, Ldha, Ldhal1, LOC679725, Lrp1, Marchf6, Mat2b, Mbl1, Mgst1, Micos10, Mogs,
Mpc1, Mpnd, Mpst, Mrpl16, Mrpl17, Mrpl28, Mrpl9, Mrps12, Mrps16, Mrps23, Mrps24, Mrps33, Mrps7, Msrb1, Mtarc2, Myadm, Mybpc2, Nap1l4, Naxd, Naxe, Ndufa5, Ndufaf8, Ndufb11, Ndufb8, Ndufs7,
Nedd8, Nfe2l2, Nipsnap1, Nit1, Npc2, Npm1, Nptxr, Nr0b2, Nsun2, P4ha2, Pacsin3, Parl, Pbld1, Pck1, Pex19, Pfdn1, Pgam1, Phb2, Pigr, Pigu, Pkp2, Plau, Plbd2, Plpp2, Pmvk,
Pnpla2, Pnrc2, Pole4, Polg2, Ppp2r1b, Prps1, Psma6, Psmb10, Psmb7, Psmd3, Psme1, Pttg1ip, Pxmp4, Rab11a, Rack1, Rarres2, Rexo2, RGD1561181, RGD1563521, RGD1564906, Rmnd5a, Rnd2, Rnf5, Rnf7, Rnf8,
Rnps1, Rpl10, Rpl12, Rpl18, Rpl39, Rps10, Rps15, Rps19, Rps6, Rraga, Samm50, Sar1b, Sc5d, Sdf2l1, Sds, Selenow, Serpina10, Serpina3n, Serpind1, Sf3b2, Sft2d1, Slc25a30, Slc66a2, Smim14, Snx3,
Srm, Srsf5, Ssna1, Sstr2, Stmp1, Stt3b, Sub1, Tcp1, Timm13, Tmed7, Tmed9, Tmem126a, Tmem14c, Tmem205, Tmem223, Tmem256, Tmem50a, Tmem9b, Tmt1a, Tmub1, Tnfrsf9, Tns1, Tprg1l, Tram1, Tspan12,
Ttc1, Tubb4b, Txn1, Txndc15, Uba2, Ube2g2, Ubl4a, Ugdh, Ugt2b15, Uqcrc2, Urah, Use1, Usp38, Usp5, Uxt, Vdac2, Vps29, Wbp2, Wdr12, Wdr18, Wfdc2, Xirp1, Yipf1, Ypel3, Zfand6,
Zfyve21

Down-regulated or lower (299):
Aadac, Aadat, Abat, Acads, Acly, Acox1, Acp2, Acsl1, Acss2, Acta2, Adh1c, Adhfe1, Adtrp, Auh, Agt, Aif1, Ak2, Akr1a1, Akr1c14, Akr1d1, Aldh6a1, Amacr, Amfr, Ang, Ankrd13c,
Aox1, Arf4, As3mt, Asgr2, Asic3, Atg12, Atp13a1, Atp5f1a, Atp5f1c, Atp5mc1, Atp5mc2, Atp5po, Avpr1a, Bach1, Bckdhb, Bkgd, C1qb, C1s, C3, C4bpa, C4bpb, C5l1, Ca3, Canx, Cbs,
Ccl6, Cd74, Cdh1, Cebpa, Cfi, Chchd3, Chpt1, Clpx, Comt, Copz1, Cox7b, Creld2, Ctsc, Cxcl12, Cycs, Cyp1a2, Cyp2c6, Cyp2e1, Cyp3a23-3a1, Cyp51, Cyp7a1, Ddc, Dgat2, Ebp, Echdc2,
Echs1, Eef1b2, Ehhadh, Eif3h, Enpp3, Ephx2, Esd, Etfb, Ethe1, F10, Fabp1, Fah, Fahd2a, Fam120a, Fam162a, Fasn, Fbp1, Fbxw5, Fcgrt, Fdft1, Fetub, Fgb, Fmo3, Folr1, Fth1,
Gabarap, Gbe1, Gchfr, Gck, Gckr, Gclc, Gdi2, Ghdc, Gk, Gldc, Glod5, Gls2, Glul, Gsta3, Gucy1b2, Gys2, Havcr1, Hhex, Hmga2, Hmgcs1, Hnrnpk, Hp, Hpn, Hrg, Hsbp1,
Hsd17b10, Hspa5, Hspe1, Icam1, Idi1, Ifngr1, Insig2, Irf2bpl, Itih4, Ivd, Kank1, Katnbl1, Kcna2, Kdelr1, Kdelr2, Khk, Kmo, Lamp2, Lcat, Lcn2, Lgals8, Lipc, LOC120101643, LOC120102456, Lsr,
Lypla1, Mal2, Map2k5, Mfn2, Mif, Mrpl27, Mrpl41, Mrps5, Msmo1, Mvd, Mvk, Mxd4, Myd88, Napa, Ncl-ps1, Ndfip1, Ndufa3, Ndufb10, Ndufb5, Ndufb7, Ndufs2, Ndufv2, Ninj1, Nme2, Nomo1,
Nos2, Nr1h3, Nrep, Nsdhl, Oaf, Orm1, Os9, Osgin1, Ostf1, Otc, P4hb, Pacc1, Pah, Park7, Paxx, Pcbp1, Pdia3, Pdia4, Pdia5, Pemt, Pex13, Pgap6, Pgcka1, Pgk1, Pgrmc1,
Plaat3, Plbd1, Pmpca, Pon1, Pon2, Popdc2, Ppp1r3c, Ppp4r3a, Prdx1, Prdx2, Prdx4, Prelid1, Prkd3, Prodh1, Prodh2, Prph, Psenen, Psma4, Psme2, Pts, Pxmp2, Rai14, Ran, Rbbp7, Rbm25l1,
Rbm8a, Rbp1, Rcl1, Reep6, Retsat, Rfk, RGD1565157, Rida, Rnase4, Rnaset2, Rnf130, Rpl23, Rpl29, Rpl32, Rpl6, Rps11, Rps8, Rpsa, S100b, Sdc2, Sdcbp, Sdf4, Secisbp2l, Sephs2, Septin9,
Serpina3c, Serpina3m, Sert1, Slc10a1, Slc27a2, Slpi, Snw1, Sod1, Sod2, Spp2, Sqor, Srd5a1, Ssr3, Stac3, Sult1a1, SULT1C1, Sult2a1, Dst, Swi5, Tfrc, Tgm2, Tgoln2, Tm9sf1, Tm9sf2, Tmed2,
Tmem135, Tmem150a, Tmem176a, Tmem183a, Tollip, Tpt1, Tsc22d1, Tsku, Tspan31, Ube2f, Ugp2, Upb1, Uqcrh, Vdac3, Vegfa, Vkorc1, Vmp1, Vps51, Vtn, Washc3, Wsb2, Ybx3, Zfp36, Zfp36l1
